Gene list: CPC012 MCF7 24H-BRD-K75128590-10.0
Species: Homo sapiens
Database: Enrichr library LINCS L1000 Chem Pert
Set type: genes differentially expressed after treatment with a drug or compound
Resource: https://clue.io/

Up-regulated or higher (186):
ABAT, ABCC3, ADAM23, AKR1C2, AKR1C3, ANK1, ANK2, ANP32A, AOX1, APOA1, ARHGAP12, ARHGAP19, ARHGAP22, ARHGEF18, ARID1A, ASS1, ATN1, ATP6AP2, ATP6V0A2, ATP6V0E1, ATRX, AURKA, B3GALT4, BAP1, BBIP1,
BEST2, BIN3, BIN3-IT1, BMP15, C1QB, CACNA1D, CACNA1F, CALU, CAPRIN1, CASKIN2, CCDC144A, CCNA1, CCNA2, CCND2, CD164, CDK10, CEP68, CEP85, CFH, CHD5, CHERP, CHIT1, CHRD, CLDN18, CLU,
CNPPD1, COCH, COL1A1, COPS7B, COPS8, COPZ1, CPNE6, CRH, CRISP1, CRYGA, CRYGB, CRYGC, CTSS, DAPK1, DCTD, DDAH1, DDR1, DDX31, DNMT3L, DPT, DR1, DST, ECEL1, EDEM2, EDEM3,
EI24, EID1, EN2, ENDOU, ENSA, EPB41L1, EPHA3, ETV2, FAM234B, FBXO24, FSHB, GADD45A, GALR2, GDF10, GHR, GNA11, GOLGA1, GRK6, GTF2E2, GUCY1B1, GUCY1B2, H2AX, H2BC5, HAB1, HLA-F-AS1,
HTR3A, IFT122, IGF2R, IGFALS, IGFBP1, IKBKB, IL6ST, ITGB3, KAT2B, KAT8, KATNA1, KCNF1, KCNK10, KCTD14, KDM6A, KRAS, LAMA1, LAMP2, LHCGR, LIG3, LIMCH1, LMX1B, LOC145678, MACO1, MACROH2A1,
MAP2K2, MARF1, MEIS3P1, MELK, MIA2, MPIG6B, MTMR7, NABP2, NBR1, NCR3, NEU2, NFIB, NOP14-AS1, NOTCH1, NOX4, NPAS2, NR2F6, OGFRL1, P2RX5, PCGF3, PDE6G, PEG3, PID1, PIN1P1, PLPBP,
PLS1, PNLIPRP2, PPP1R3D, PPP2R5D, PPP6R1, PRAMEF11, PROM1, PRRC2A, PRY, PTGES, PTK2B, PTPN12, PTPRF, RAB3GAP2, RASA1, RMC1, RPS16, SLC17A7, SMC1A, SNX6, SPP1, SRCAP, ST3GAL6, SYNGR3, TAF7L,
TDRD3, TEAD3, TGFBR2, TLR5, VCAM1, VWA7, WASHC3, WWC2, XK, ZWILCH, ZWINT

Down-regulated or lower (128):
BTN3A1 DUSP3 RAB3GAP1 PRR15L ATP2C1 CAPN2 GNPAT PLOD3 EPS8L3 ARRB2 MNAT1 AASDHPPT KNG1 CRYZ ID2 ZMYM2 COA1 CAPZB EML3 C3 ATXN7L1 SHB NUDT21 CES3 TIMM17B
DSP MYO1F ARHGAP32 DAXX ELK4 MYL9 SATB1 HLF CHD3 ZSCAN16 CLEC4M EFCAB14 CD86 HCG4 DVL2 ASMT ASPN DSCC1 ASGR2 ARHGAP25 ATP9A HLA-DRA ZC2HC1C ZZEF1 CACNG2
GPR161 FBLN2 DMP1 HLTF CDC14A CNPY2 ATP6V1D TMCO1 BLK DNAJC4 RFC2 EED AGK CROCC DEGS1 NUSAP1 EEF1D UTP25 DBP HFE CLCA1 CADM4 GGCX FBXO11 BLCAP
POP4 ADD3 SMNDC1 PLK1 GABRR2 HILPDA STAT5B DOK2 PUM2 JPT2 LYRM1 RFX5 AOX1 HADH ADCY1 AARSD1 GLOD4 CDKN1A ACTB LINC01565 PHGDH DIPK2B ZSCAN12 FCAR TPD52L2
ATG2B AMD1 CENPC ACO2 TENT5A FGFR2 TCERG1 ZYX HLA-DMA OXCT1 AP1M2 FKBP4 EIF1 CCHCR1 SLC25A46 ADAM5 RBM15B CD3G BBIP1 ARHGAP35 ATP2A3 TRAPPC6A EIF4A1 FAM13A ARID4B
ACTR5 HEG1 USP14
